Suv4-20 Frataxin Friedreich Ataxia GSE145115 3
Homo sapiens, Enrichr library RNAseq Automatic GEO Signatures Human

Study: GSE145115
Set type: genes differentially expressed between conditions of a GEO RNA-seq study

Up-regulated or higher (250):
RPS9, CH17-64J14.4, TPMT, EXOSC2, RNF2, WASH3P, MMS22L, FAIM2, ZFPM2, TTLL1, FOXF1, SYT15, LCTL, CDC7, ELOVL2, ERCC1, GLYATL2, SLC35F2, OSBPL6, MILR1, ATF7IP2, OR2A20P, MCM7, THNSL2, POLE2,
EMP2, ASIC1, SLFN11, ALDH7A1, WWC1, HOXD10, RNF128, CDC45, KLF17, TUBA1A, PCLAF, PLTP, MTCO2P22, SLFN13, GPX7, PPT1, BP-2189O9.2, NDN, TCEAL7, SNHG28, KCNJ15, C6orf62, DES, AP4B1, NOP58,
SEPTIN6, QPCT, IFITM2, KCNE3, SUV39H2, PIWIL2, BMAL2, RHBDL2, AARS1, NET1, APBB1IP, PSIP1, MSH5, VCF2, GPHRB, FOXD1, MAD2L2, DPH5, KYAT3, CENPH, RIMS2, PTPRN, SERF1A, MROH6, DEK,
TSKS, KIAA1755, GALNT6, CTC-487M23.8, CCDC34, ADK, ALG14, ABCC4, SMN2, CYP24A1, ST7L, CHST6, HOXA7, USP16, GGCT, MYL6B, AC004556.1, ERI1, SRPX2, LNP1, PPT2-EGFL8, SERF1B, CCDC163, RP11-98J23.2, CADM1,
PAQR8, DSCC1, GTF2H2C_2, CADPS, MRPL1, CLIC2, GINS2, RP11-1212A22.4, HOXD1, CPXM1, CSTF1, TBC1D3C, DNAH14, NOVA1, RFTN2, ADA2, RALA, DPT, CCT4, CCNI, RP11-724O16.1, MT1M, CPSF6, GRAMD1C, DUSP12,
TMPO, TBL1X, NUP107, RTL8A, ADTRP, SMC4, HTRA3, SMIM30, DNALI1, CORO2B, HOXB7, ENPP1, ZNF311, ZNF775, HOXD13, ATAD2, POLR1H, POGLUT3, SOX9, SERPING1, CYBA, HOXD11, MANEA, TSPAN10, DHFR,
APOBEC3G, MT1X, RASA4CP, NPIPB15, TIAM1, DNAJC15, PGD, IL20RB, DUSP5P1, GPR158, POLR1E, C2, PLGRKT, RTL4, PTGR1, CENPQ, TRPC5, TMED7-TICAM2, NUP37, XPNPEP2, CDCA7, TLR4, SPIN4, RP11-514P8.6, HAUS1,
ACSL5, LHX2, CBX3, MKNK2, DTX3, TMEM97, CSTA, MTFR2, NAIP, MXRA5Y, RNASEH2B, MYBL2, GNG11, PGF, PTENP1, CHI3L1, ARHGEF6, HS3ST3A1, RPS2P32, U2AF1L4, AURKA, APOBEC3B, GGH, MCM6, RTL9,
PAFAH1B3, AC090498.1, SEPHS1, ELOVL4, EIF2A, ATF5, MCTP2, GTF2H2, RP11-705C15.2, TBX5, ERI2, GBP3, SMS, GCSH, CDK4, ROBO3, PF4V1, PSD4, TRA2B, IGFLR1, RMI1, RPSA, SDHAF3, ARPIN, GLI1,
LSM7, BORA, PCDHGB1, CHEK1, TOX2, ZNF391, MGMT, TBCE, CDC50B, GYG2, SNUPN, IFT81, ADD2, LRRC3, HELLS, DCHS1, TPH2, NPM1, SLC44A3-AS1, ROR2, HMGB1, ANO7L1, WASHC3, HOXB5, PHF14

Down-regulated or lower (250):
CEMIP2, USP38, UBR3, ZDHHC2, CASKIN2, USP20, ZNF737, EXOC4, VPS13A, CCDC144BP, PKD2, ZC3H18, SLC7A6, TANC1, GDPD5, ZNF699, TACC2, GPR156, PIK3CB, ARHGEF17, DMPK, RGS11, TOM1L2, SLC9D1, TYW1B,
ABHD17B, SLC44A2, RP11-488L18.4, RAPGEF2, PLCB4, MAP4K3, FBRS, SLIT3, GPR176, FCHSD2, FAM89B, CDKN1A, SGMS2, PHKA1, GHR, ZNF622, ANKRD52, GLIS2, ZFAND5, EVI5L, COG6, CLTB, RNF141, P2RY8, COL18A1,
PSKH1, SLC1A7, PEAK1, TTN, MACF1, AFAP1, TMEM181, CYP2U1, PPP1R26, ANKRD50, NBPF3, LMO7, RPS6KB2, ADAMTS1, ARHGEF10, JUND, RP11-1166P10.1, ARHGEF10L, HECW2, SLC2A11, CDH13, ERO1B, ZNF8-ERVK3-1, HOXC4, ATP6AP1L,
KAZN, GIGYF2, SAMD3, OGDH, NIPA1, LATS2, LNX2, ZNF91, SMAD3, BTRC, SYNGR2, MCRIP2, TMEM129, ZNF439, DNAJC5, GOLGA8B, ADARB1, FLYWCH1, RHBDF1, CAMKK2, ADCY6, RAP1GAP2, SUSD5, HSPA12A, SLC25A44,
ULK1, ITPRID2, MSMO1, KLC2, NATD1, VPS41, CHPF, CHD6, PTPRE, RP11-619A10.1, TMCC1, AC125232.1, DOP1A, MZF1, CRIM1, GPR107, GALNT11, ARHGAP28, DNAJC6, MINDY3, TBC1D3D, NOTCH2, TMEM184A, MAP2K7, PCDHGB5,
SLC38A10, OSBPL2, TAOK2, RNF166, CEP104, STK26, LYN, CLN8, ZFC3H1, GOLGB1, PPT2, PLXNB1, RPTOR, IDS, PTPRK, PBXIP1, NAPA, MYCBP2, USP35, SLC4A7, IQSEC1, SYNPO2, TRABD, UNC119, HERC2P3,
FZD3, MROH7, CC2D1B, HEG1, TATDN2, MTFR1L, SMG1P2, TUT7, TMEM200A, ABCC10, TMEM184B, CSAD, RMC1, IGF2R, NLRX1, BSDC1, DHX30, HTR2A, RNF11, ANKS6, LPIN2, PCDHGA3, PSD3, PCDHA10, NBPF10,
SLC12A4, ARFGEF3, STARD13, TUBGCP4, C1orf198, MGAT5, ITPK1, SCAMP4, BTBD19, POM121C, AF011889.5, PDCD6, HSPB7, ARL8A, PRKD2, NACC2, RAI1, TMEM127, FAT1, FAM8A1, LYST, OCRL, RABGAP1, NUDT19, MYOM1,
TRAM2, TCAF1, ZER1, ZMIZ2, JUN, DGKQ, PPP6R2, KIF28P, PTPRG, MAST3, TPCN1, SAMD14, UVRAG, TNFRSF10B, NBR1, BRI3, ARSB, POMZP3, SCAF1, MYEF2, TMEM63B, THBS2, HES6, ABCF3, PCDHGB3,
CTD-2514C3.1, DAB2IP, CCDC127, SERPINE2, KLHL22, SNRK, TUT1, PARD3B, FHIP1B, PCDHGB2, FAM3C2P, MAFK, ATP13A3, MAP1S, FAM174A, SNAPC4, TPRG1L, WDFY3, CCDC9B, MFGE8, ATOSA, DOK4, HECA, CALCOCO1, ARHGAP23
